Organism: Homo sapiens
Source: Enrichr library LINCS L1000 Chem Pert Consensus Sigs
Set type: genes differentially expressed after treatment with a drug or compound
Resource: https://maayanlab.cloud/sigcom-lincs/#/Download

Up-regulated or higher (247):
GAS1, KCNJ2, IGFBP5, ISLR, KRT8, F13A1, PDPN, LAMB1, MAF, TUBB2B, DEGS1, U2AF1, IARS2, CDH3, PTPRN2, ACTA2, OLFML2B, BTBD1, SQOR, COL11A1, CBX3, BCAP29, CCN1, AEBP1, TCAF1,
CD9, PRR7, NR2F6, DLC1, TBC1D4, LRRC15, ZMYND8, ACTN1, CCNG1, HS2ST1, ADCY1, TAGLN, SLC27A2, SAT1, IRF6, GJA1, CRELD2, CD59, PALLD, HEPH, CNDP2, MMP9, AIDA, SFRP1, KRT19,
RRS1, MME, MRPL42, SEMA5A, MICAL2, PIK3C2B, PFKM, LAMA4, RAPGEFL1, SDC4, TOMM20, MKNK2, COL6A1, TWIST1, SERPING1, KRT18, GM2A, GATA3, ARL6IP5, FKBP5, CHN1, CYCS, PDPK1, MFAP5, MAGEA6,
SLC39A14, PPBP, TACC1, RGS5, RFTN1, LXN, MAGEA3, GREM1, KRT6B, COL3A1, THBS1, SERPINB4, TIAM1, LUZP1, SUCLG2, TNFAIP6, IKBKE, ECPAS, NPM1, GUCY1A1, JAG2, SPRR3, TYRP1, SPARCL1, DPYSL2,
VOPP1, PCOLCE, SLC39A6, IGF1, CLTB, XPNPEP1, GAA, CCDC86, RASSF2, NBPF10, TMEM204, IKZF1, CXCL14, GCH1, HSP90AA1, COL10A1, NID2, ADD3, LOXL2, FAP, PDGFRA, PXDN, TGFBR3, NUAK1, PPP2R5E,
PRPF19, PLIN2, HLA-B, APOLD1, ARHGAP6, PODXL, CTSK, TUBB6, ADGRL1, TGFB1I1, NUP85, MYH10, CDV3, KLHL9, SSBP1, CD320, ZBTB16, GAL, PRDX2, NDN, MXRA5, PDGFRL, DDX17, HSPA8, FABP5,
TFAP2C, DAXX, PACSIN3, ENTPD4, CDH1, DSP, FN1, AIM2, FBLN5, RAD23B, MAP7, MAN1C1, FLT1, CXCL12, TERT, MMP12, PUS7, ARPP19, PDIA3, LAMC1, MTCL1, PFKFB3, BPHL, MMP11, THY1,
UTP14A, ALDH5A1, PMP22, LAPTM4B, SPARC, RPS4Y1, SNX10, MAPK13, AREG, NRN1, MMD, COL6A3, TRIM22, CLIC5, SET, CXADR, EIF5A, JAG1, FSTL1, RASGRP3, SELENOP, PKIA, ESRP1, LARP1, DPYSL3,
COLEC12, BMP7, GRHL2, SFRP4, ZC3H4, RCN1, EIF4G1, ESR1, MRPS33, G3BP1, PLAT, DNAJA3, SLC24A3, DDX21, PLPPR4, EFCAB14, CCT2, NUP50, TPD52, PNMA8A, IFI27, SAR1A, PRKAR2B, CILP, THBS2,
PLPBP, FBN1, RAB25, COL6A2, COL15A1, RAB8A, DLD, SORD, MAOA, MCL1, SFPQ, ASPN, EEF1A2, MSL1, DIO2, LPP, LMNB1, FABP4, MAGEA12, CDC20, BEX3, C1R

Down-regulated or lower (246):
ABCB6, ABCC3, ACSL4, ACTC1, ADGRG2, ADGRL2, AGT, AGTR1, AKR1B10, AKR1C1, AKR1C2, AKR1C3, ALDH1A1, ALDH2, ANG, ANXA1, ANXA2, AOC1, AOPEP, APOC2, ARMCX2, ASNS, ASS1, ATP2A3, BAZ2B,
BLNK, BTG1, C4BPA, C4BPB, CAPG, CASP8, CCL20, CCL4, CCL5, CD55, CD69, CD7, CD8A, CDC42EP3, CDC45, CDH18, CDH2, CDKN1C, CDKN2A, CEACAM6, CEBPZ, CES1, CFB, CHAC1, CHD1,
CHD9, CHIC2, CHRDL1, CLTA, CNPY3, COL9A3, COMT, CP, CPD, CRYAB, CSTA, CTH, CTSW, CX3CL1, CX3CR1, CYBA, CYP1B1, CYP4F3, DAPK1, DBF4, DDAH1, DDIT3, DHRS2, DHRS9, DIXDC1,
DKK1, DLX2, DNAJC12, DNM1L, DOCK10, DPM3, DPP4, DZIP1, ELOVL4, EML4, EPHX1, ERBB4, ETNK1, EXT1, F5, FABP7, FBN2, FCER1G, FGA, FGB, FGFR4, FGG, FGL1, FOLR1, FXYD2,
G0S2, GALNT6, GATA6, GATM, GCNT3, GLRX, GNLY, GPC3, GPM6A, GPR183, GPX2, GRK5, GSAP, GSTA1, GSTA4, GSTP1, HDAC9, HGD, HLA-DQA1, HMOX1, HNMT, HP, HPGD, ID4, IFI30,
IFI44, IFI44L, IL13RA2, ITSN2, KCTD14, KYNU, LACTB2, LAMB3, LCN2, LGALS2, LGALS3, LGALS8, LGR4, LIN37, LST1, LTF, LUC7L3, LYZ, MAMLD1, MED13, MET, MGLL, MMP7, MTMR11, MXI1,
MZB1, NAPA, NDP, NECTIN3, NEFH, NEU1, NKG7, NQO1, NR0B1, NR4A2, NRBF2, NRCAM, NREP, NRIP3, NT5C2, NTS, NUDT11, NXT2, ODAM, ODC1, OFD1, OLR1, OPN3, ORM1, P3H2,
PCP4, PEG10, PELO, PENK, PGC, PGGHG, PLAAT1, PLAAT3, PLAAT4, PLAC8, PLCB1, POLR2I, PPP1R3C, PSMF1, QPCT, RBP4, REG1A, RFC2, RGS10, RPS6KA3, RRP8, S100A6, S100A8, S100P, SC5D,
SCAND1, SCGB1A1, SERPINA1, SERPINB2, SFTPA2, SIRPA, SIRT1, SKP1, SLC16A4, SLC34A2, SLC3A1, SLC7A11, SLPI, SMAD7, SMOX, SOX11, SPINK1, SPOCK2, SQLE, SRC, SRGN, ST6GAL1, STK10, STK38L, TBC1D9,
TF, TIPARP, TKTL1, TM4SF4, TMC5, TNFAIP8, TPD52L1, TPRA1, TRIB3, TRIM16, TSC22D4, TSPAN7, TSPAN8, TTC39A, TXNRD1, TYROBP, UBR4, UCHL1, UPP1, WFDC2, YPEL5

Set: SC-10
